BRD-K94876980
Homo sapiens, Harmonizome dataset LINCS L1000 CMAP Chemical Perturbation Consensus Signatures

Set type: small molecule perturbation
Association: gene-small molecule associations by differential expression of gene following small molecule perturbation
Measurement: gene expression by L1000 assay

Increased expression (331):
FFAR3, KIT, RAB35, NR1H2, KCNC2, RABIF, NDOR1, ACTA1, HAPLN2, SLC9A3, GRAP, MS4A2, ICAM4, ST3GAL2, BYSL, CORO1A, SEM1, NR5A1, GFI1B, GPR176, HGFAC, MYBPC2, NCDN, ITGAL, SEMA7A,
BPHL, AGPAT1, ADRA2A, JUNB, HAAO, ADAMTS7, IFNW1, CFP, TNNC2, HIC1, SHH, CNPY3, OTOR, PLEKHA8P1, APOBEC2, MYBPH, LIM2, PADI4, SLC24A2, COG7, CSF3, P2RY13, NEUROD2, GYPA, GYPE,
PSTPIP1, PPP1R11, TLL2, FCN1, CDC42EP2, APOBR, TBC1D17, CMA1, IPCEF1, MYL9, APOBEC3B, POLR3B, MED20, ICAM5, GATA1, IMPG1, SULT2A1, F10, ANKRD2, PLEKHO2, S1PR2, CLDN6, BRSK2, CHST7, NVL,
FUT1, CELP, MATN3, ZBTB22, EGLN2, GCK, PPP2R5D, CHRNE, CHPF, PDZD7, NT5M, ZNF668, GRIK3, TLR6, FOXRED2, EHBP1L1, CTF1, ROBO4, TNNC1, AMPD1, ANKRD34C, TNFRSF17, LILRA1, PCDHA6, MRPL2,
TNNT3, HRC, ACTN3, UBE2J1, IL18BP, TRMT61A, OR2J2, TES, DNASE1L3, SSBP3, MEA1, PROC, EVX1, MYL11, SPAG7, SIGLEC6, NALF1, RPA4, IFITM1, CALY, RNF122, MAML3, BMP5, SPTBN4, DNAJB5,
CCDC88C, NDUFS2, F11R, ZNF24, ZNF467, SLC48A1, ANGPT1, ADM2, CBX2, FARS2, PRKCG, RPL30, GNMT, MON1B, ISOC1, DRG2, DIO3, RPL9, CPTP, TFE3, RIPOR2, CDC14A, BOK, LPAL2, LFNG,
MYH8, PEX5L, DOK2, RBM14, RPLP0, HOXA4, TMEM59L, HCN2, EHMT2, MBL2, SARDH, KLK14, TAL1, CALCB, RGS3, SCN1B, ART4, DRD4, TRHDE, TACO1, HBZ, NFKBIL1, FGR, PTP4A3, CCDC28B,
SOD3, TRMT2A, PRDM14, ISL1, PART1, ATG101, NR4A1, TMEM39B, FBXL18, PCYT1B, RFX1, MYOG, CLTCL1, SOX2, PTPRCAP, ASIP, HEYL, ADRB2, DEFB4A, EXOC3, TARS2, COL4A2, NTRK1, ATG13, MEIS1,
FGF18, MPIG6B, HOXB8, LILRB2, MYL7, FST, WT1-AS, OR1A2, FOXD3, SLC2A4, USP5, IFNA2, ZNF576, LGALS2, PI3, FXYD1, GCA, ETV2, QPCTL, TDRKH, KLHDC3, MISP, EMILIN1, WDR7, PITPNM3,
HIRIP3, PSMC5, CASS4, CSRP3, MEGF9, DYSF, KLKB1, RARA, THYN1, INTS3, PYGM, B3GALT4, TIMM22, SCNN1D, RAB4B, SNTG2, CCDC51, PITX3, CRYBB1, BMP8B, SAP30L, MAL, CRYAA, LMO1, CDO1,
PTCRA, LRRC3, CKM, H3-4, DPT, TMPRSS15, BMP10, KNOP1, LIPE, POU5F1B, BICRAL, PEX19, CNMD, BSG, SYT5, MMP17, TTR, ZNF276, NTHL1, TMEM184B, MAG, SLAMF7, GBX1, CDH15, G6PC3,
STK11, NRG1, CDA, KCNA1, GCNT4, PRMT7, NLGN4Y, NKX2-8, SSUH2, BST2, GALNT6, MCTP1, MTNR1B, FOXL1, SNAP29, PKP1, QPRT, GJC2, HAND2, RBMY2FP, CD1D, SLC10A3, SIGLEC9, RNF25, EPN1,
FGL2, SRPRA, USP2, ZIC3, CYRIA, ANXA6, ULK1, DPPA4, TAP2, ELL, MRAP, EIF2B3, TRDN, OTC, RPRD2, PHF24, BRAP, SRY, HCRT, MCF2, IFNA8, AANAT, CRYGC, PURG, SLC12A6,
MYH1, XCR1, ENTREP2, GJD2, MMRN1, MAST2

Decreased expression (222):
MAN2B1, NME1, PRELID3B, DUSP4, SLC16A6, TSN, GGA2, PTPRK, ZNF195, PCNP, RPSA, IL13RA1, NEDD4L, INPP1, ST8SIA1, PPP1R3C, PSD3, KCTD9, DHX40, TPD52, SEC24B, HLA-DRB6, SIRT7, IKBKB, SSPN,
SLC5A4, ARHGAP5, ZDHHC13, DDX18, CTNNB1, ZNF395, PDE4B, TOM1L1, PHYH, PROS1, POM121L9P, TEAD1, SAV1, TMEM51, INSIG2, TSPO, HRK, FAT1, ARHGAP29, STAM2, RARRES1, SLC39A14, SLC16A10, SFMBT1, ZNF107,
NEK4, ITPR1, EPS8, NETO2, TM4SF4, DCPH1, ENAH, GSTM4, PRPSAP1, MATCAP2, PPP2R3A, TOP2B, SNX13, MFSD6, MYO6, SYNGR2, MREG, MET, CIB1, RNFT2, GPD2, AMFR, ZNF112, KRIT1, SLC35D2,
F12, HLA-DPA1, RAI14, RAB27A, GPR137B, SEMA4F, LGALSL, FN3KRP, CYB5R4, UBA6, TRIM31, PSCA, TFCP2L1, GSTT2, BHLHE41, PRKAG2, WDR45B, TAB2, PRRG1, TRMT11, PLA1A, MED23, DDX3X, WEE1, SLC45A2,
RHPN1-AS1, ACVR1, FGFR2, ELK3, MTUS1, NEIL1, RGP1, NSMCE4A, PLEKHA1, H2BC5, THAP9-AS1, VGF, AP1B1, TPP2, ZC3H7A, SRI, BZW1, ABCD3, TBC1D8B, RPGRIP1L, LUC7L2, MID1, UGP2, SOAT1, CFI,
SWAP70, TRIM9, ARIH2, RUFY3, CLGN, SUMO4, IKZF2, HGD, SORCS3, MLANA, KIF5C, TASOR2, GATM, OCA2, DLG3, SPP1, EML4, CALCOCO2, FXYD2, HSPA14, GRM6, GOLGA4, IRS1, EPHB4, RFNG,
PSME4, PROCR, LUZP4, ACO1, CEP170B, SH2D4A, PRKD1, CCNO, CBFB, SMARCA5, GTF2H2B, RAB40B, ABCA4, IQCK, ZNF654, UBA5, FANCI, PRPF39, KANSL2, PTP4A1, USH1C, AK4, MED4, ABCB7, MSN,
NR2F1, PRKD3, ZNF14, CNPPD1, PGAP1, VPS54, SPAG1, FMO1, PLEKHS1, ABTB2, RPL13P5, DIP2C, WWC1, DCAF13, ANKH, PEG10, NDUFA5, NOAZFP, FARP1, CCNG2, TMEM134, RPL19, SDHAF3, DNAJC22, CNTN1,
IFT57, ANXA10, TREM2, SEPTIN10, KCNK1, MARCKS, USP12P1, HTRA1, SOX9, PLAAT1, EEA1, FZD3, GJA1, LRBA, SOCS6, EREG, DCT, ACTR2, ADAM9, ZNHIT3, DGUOK, RPL32
